# HELQ

Organism: Homo sapiens
Source: CM4AI KOLF21J CRISPRi Gene Perturbation Atlas, Harmonizome

Up-regulated genes (244):
AANAT, AAR2, AASDH, ABCB1, ABO, ACAD10, ACADSB, ACKR5, ACVRL1, ADCY4, ADGRE1, AKR1C2, ALDH3A1, ALKBH1, ANGPTL5, ANKRD34A, APH1B, AQP3, ARHGEF7, ARL8B, ARR3, ASB4, ASGR2, ATP2B3, ATXN7L3B,
BICDL1, BPIFC, C10orf67, C11orf86, C13orf46, C14orf93, C16orf46, C18orf63, C8orf74, C8orf90, C9orf152, CACNA2D4, CACYBP, CALR3, CCDC34, CCNB1IP1, CD22, CD3E, CD80, CDH10, CDK20, CGB2, CIAO1, CLRN2, COL11A2,
COX7B2, COXFA4L3, CRIP1, CTDNEP1, CYP1B1, CYP46A1, CYP4B1, DDTL, DERL3, DHRS11, DHRS9, DLX3, DMP1, DNAJC13, DNAJC22, DNASE1L2, EFCC1, EGR4, EIF2AK4, EIF4E1B, ELAVL4, EMX1, EVPLL, EZH1, FABP2,
FAM9C, FBXO39, FGF21, FGF7, FOXS1, FXYD3, GALNTL5, GBA2, GC, GCKR, GEMIN6, GNRH2, GOLGA8N, GPR21, HAUS2, HEPHL1, HOPX, HRAS, HSD17B8, HTR3E, IDO1, IL5, INPP5B, IPMK, IQCJ,
ITGA6, KCND3, KCNS1, KCTD6, KIAA1217, KIAA1549L, KLK4, KLK7, KMT5B, LDB3, LGALS12, LOC124904542, LOC124906892, LRRC75A, LRRD1, LRRIQ4, LRRN4, LRRTM1, LYL1, MCF2L2, MED18, MOG, MOXD1, MPP4, MSX2,
MTSS1, MTTP, MYH6, NCBP2, NOX1, NR0B1, NR4A3, NSMF, NXPH4, OPA3, OPN1SW, OR11G2, OR13A1, OR2A1, OR2B6, OR2H2, OR2J1, OR52H1, ORM1, OTOS, OTP, PAPPA, PARVG, PAX6, PAX9,
PCDHA13, PELI1, PF4V1, PGA5, PHOX2A, PLA2G2C, PLA2R1, PLAAT4, PON1, POTEF, POU3F2, PPDPFL, PPP2R5E, PRR4, PRSS33, PRSS54, PSKH2, PVRIG, PWWP3B, RAB3GAP2, RAB3IL1, RABAC1, RAD21L1, RASSF10, RGR,
RIMBP3C, RNASE9, RPL14, RPL3L, RSRC2, RTP1, RXFP4, SAPCD1, SERTM2, SGCG, SH3TC2, SLC15A5, SLC17A6, SLC26A4, SLC28A2, SLC32A1, SLC5A9, SLC9C2, SLITRK6, SMAD1, SMARCA2, SNX7, SP100, SPEGNB, SPINK6,
SPINT3, SPMIP9, SSMEM1, SSTR3, SSTR5, STAT5B, STC2, STOML2, STXBP5, SULT2A1, SUN3, TAB3, TACR2, TAPBPL, TAS2R13, TBC1D28, TBC1D3I, TBC1D3L, TBX5, TCF23, TDRD6, TIFAB, TMC2, TMEM129, TMPRSS12,
TRIM28, TRPC7, TTC22, TUBB8, TWF1, UBE2E2, UCP1, UCP3, UGT1A8, VPREB3, VTCN1, WNT9B, WRAP53, ZNF257, ZNF264, ZNF420, ZNF441, ZNF846, ZPBP
